Organism: Homo sapiens
Source: Enrichr library Diabetes Perturbations GEO 2022
Set type: genes differentially expressed in disease samples or models against controls
Resource: https://appyters.maayanlab.cloud/#/Gene_Expression_T2D_Signatures

Up-regulated or higher (123):
CXCL13, HJURP, ALPI, XDH, DOCK2, ARG2, HSF2, CTSG, HOXD12, ANXA13, IKZF3, CD69, IZUMO3, B9D1, ABCG8, HSD17B6, CDHR2, KBTBD11, AKAP14, TFF2, FABP1, CHST10, ADA, RBP2, ATXN1,
AGR2, TMIE, HMCN1, TFF3, LRAT, SHANK2, MGAM, CD74, MTTP, DPY19L2, KRT19, HSD17B11, TRDN, ASTE1, ANPEP, PLAC8, EFNA4, C3, ZAR1, CD80, DNAH3, ICAM1, KNDC1, SLC28A3, MUC13,
PI15, SPP1, FABP2, MEP1B, FN1, ENPP3, LYPD8, APOA4, CD79B, SPATA4, ASGR1, BANK1, PIGR, ARHGAP36, APOA1, SPTBN2, PNLDC1, CALML4, CHRNB1, REG3G, PYROXD2, GBP3, JCHAIN, SLC5A1, DSEL,
EFHB, LGALS2, ANO2, SLC67A1, TMPRSS15, TXNIP, TM4SF1, CD37, CPNE5, APCS, S100G, DCN, ADCK1, CD53, MS4A1, IL2RG, MME, ID2, CLCA1, MUC2, CXCL10, PRAP1, KRT20, OTOGL, PPP3R2,
B4GALNT2, SMIM24, RGS2, MYO1A, MUC6, SULT1B1, P2RY10, ANKRD2, CDHR5, SLC26A3, CPS1, ALDOB, PRTG, ADGRL2, TMEM207, HSPA1A, TTPA, ABCC2, CDH17, SNRPC, LCP1, PLEKHA1, ZG16

Down-regulated or lower (122):
- A3GALT2 (alpha 1,3-galactosyltransferase 2)
- ACAP1 (ArfGAP with coiled-coil, ankyrin repeat and PH domains 1)
- ACRV1 (acrosomal vesicle protein 1)
- ACY3 (aminoacylase 3)
- ADAM29 (ADAM metallopeptidase domain 29)
- ADH5 (alcohol dehydrogenase 5 (class III), chi polypeptide)
- ADIPOQ (adiponectin, C1Q and collagen domain containing)
- AK8 (adenylate kinase 8)
- ANKRD7 (ankyrin repeat domain 7)
- ANXA1 (annexin A1)
- APOBEC1 (apolipoprotein B mRNA editing enzyme catalytic subunit 1)
- ARMC2 (armadillo repeat containing 2)
- ATF7 (activating transcription factor 7)
- ATOH1 (atonal bHLH transcription factor 1)
- BCL3 (BCL3 transcription coactivator)
- CADM2 (cell adhesion molecule 2)
- CCDC122 (coiled-coil domain containing 122)
- CCDC180 (coiled-coil domain containing 180)
- CCDC190 (coiled-coil domain containing 190)
- CCDC73 (coiled-coil domain containing 73)
- CCNA1 (cyclin A1)
- CDC50A (cell division cycle 50 P4-ATPase accessory subunit A)
- CDH19 (cadherin 19)
- CHD7 (chromodomain helicase DNA binding protein 7)
- CILP2 (cartilage intermediate layer protein 2)
- CISH (cytokine inducible SH2 containing protein)
- CLCN7 (Cl-/H+ antiporter 7)
- CLPS (colipase)
- COL12A1 (collagen type XII alpha 1 chain)
- CRISP3 (cysteine rich secretory protein 3)
- CYP27B1 (cytochrome P450 family 27 subfamily B member 1)
- CYTL1 (cytokine like 1)
- DET1 (DET1 partner of COP1 E3 ubiquitin ligase)
- DNAH17 (dynein axonemal heavy chain 17)
- DNAH3 (dynein axonemal heavy chain 3)
- DNAJC13 (DnaJ heat shock protein family (Hsp40) member C13)
- DNAJC19 (DnaJ heat shock protein family (Hsp40) member C19)
- EIF5B (eukaryotic translation initiation factor 5B)
- EME1 (essential meiotic structure-specific endonuclease 1)
- ERICH6 (glutamate rich 6)
- F9 (coagulation factor IX)
- FBXL13 (F-box and leucine rich repeat protein 13)
- FEZ1 (fasciculation and elongation protein zeta 1)
- FKBP5 (FKBP prolyl isomerase 5)
- GAS6 (growth arrest specific 6)
- GCSH (glycine cleavage system protein H)
- GDPD3 (glycerophosphodiester phosphodiesterase domain containing 3)
- GP9 (glycoprotein IX platelet)
- GPAT2 (glycerol-3-phosphate acyltransferase 2, mitochondrial)
- GPR101 (G protein-coupled receptor 101)
- GPR119 (G protein-coupled receptor 119)
- GRPR (gastrin releasing peptide receptor)
- GTF3C2 (general transcription factor IIIC subunit 2)
- GTF3C5 (general transcription factor IIIC subunit 5)
- HAO2 (hydroxyacid oxidase 2)
- HAVCR1 (hepatitis A virus cellular receptor 1)
- HHIP (hedgehog interacting protein)
- HSD17B4 (hydroxysteroid 17-beta dehydrogenase 4)
- HSD3B2 (hydroxy-delta-5-steroid dehydrogenase, 3 beta- and steroid delta-isomerase 2)
- HSPA8 (heat shock protein family A (Hsp70) member 8)
- IFNA14 (interferon alpha 14)
- IFNK (interferon kappa)
- IGFBP1 (insulin like growth factor binding protein 1)
- IMPDH2 (inosine monophosphate dehydrogenase 2)
- INA (internexin neuronal intermediate filament protein alpha)
- ITGB3BP (integrin subunit beta 3 binding protein)
- KRT33B (keratin 33B)
- KRTAP1-4 (keratin associated protein 1-4)
- KRTAP3-2 (keratin associated protein 3-2)
- KYNU (kynureninase)
- LEKR1 (leucine, glutamate and lysine rich 1)
- LIN9 (lin-9 DREAM MuvB core complex component)
- LYPD6B (LY6/PLAUR domain containing 6B)
- LYZL4 (lysozyme like 4)
- MAG (myelin associated glycoprotein)
- MRPS17 (mitochondrial ribosomal protein S17)
- MTHFD2 (methylenetetrahydrofolate dehydrogenase (NADP+ dependent) 2, methenyltetrahydrofolate cyclohydrolase)
- MTM1 (myotubularin 1)
- MYL7 (myosin light chain 7)
- NRGN (neurogranin)
- NUPR1 (nuclear protein 1, transcriptional regulator)
- ODAM (odontogenic, ameloblast associated)
- PDIA2 (protein disulfide isomerase family A member 2)
- PF4 (platelet factor 4)
- PLEKHD1 (pleckstrin homology and coiled-coil domain containing D1)
- POLR3A (RNA polymerase III subunit A)
- PPBP (pro-platelet basic protein)
- RALYL (RALY RNA binding protein like)
- RGS18 (regulator of G protein signaling 18)
- RGS4 (regulator of G protein signaling 4)
- RHEB (Ras homolog, mTORC1 binding)
- RIT2 (Ras like without CAAX 2)
- S100A8 (S100 calcium binding protein A8)
- SCN1A (sodium voltage-gated channel alpha subunit 1)
- SCN7A (sodium voltage-gated channel alpha subunit 7)
- SELP (selectin P)
- SERPINB8 (serpin family B member 8)
- SHOX2 (SHOX homeobox 2)
- SLC1A4 (solute carrier family 1 member 4)
- SLC25A14 (solute carrier family 25 member 14)
- SLC2A12 (solute carrier family 2 member 12)
- SLC9C1 (solute carrier family 9 member C1)
- SPEF2 (sperm flagellar and cilia associated 2)
- SPZ1 (spermatogenic leucine zipper 1)
- SSTR4 (somatostatin receptor 4)
- SYNE4 (spectrin repeat containing nuclear envelope family member 4)
- TAS1R3 (taste 1 receptor member 3)
- TGM4 (transglutaminase 4)
- TIMM21 (translocase of inner mitochondrial membrane 21)
- TMEM38B (transmembrane protein 38B)
- TMOD4 (tropomodulin 4)
- TRDN (triadin)
- TRIM41 (tripartite motif containing 41)
- TRIM69 (tripartite motif containing 69)
- TRIO (trio Rho guanine nucleotide exchange factor)
- TUBB1 (tubulin beta 1 class VI)
- UNC13C (unc-13 homolog C)
- USP24 (ubiquitin specific peptidase 24)
- USP45 (ubiquitin specific peptidase 45)
- WNT4 (Wnt family member 4)
- WRAP53 (WD repeat containing antisense to TP53)
- ZGRF1 (zinc finger GRF-type containing 1)

Gene list: GSE26978 RIP-Cre Mm Chip Islets
Study: GSE26978
